# BRD-K27316855_calcitriol_PC3_24.0_h_10.0_um

Organism: Homo sapiens
Source: Harmonizome dataset LINCS L1000 CMAP Signatures of Differentially Expressed Genes for Small Molecules
Set type: small molecule perturbation
Association: gene-small molecule associations by differential expression of gene following small molecule perturbation
Measurement: gene expression by L1000 assay

Increased expression (62):
- 1060P11.3
- ADAMTS1 (ADAM metallopeptidase with thrombospondin type 1 motif 1)
- ADIRF (adipogenesis regulatory factor)
- AKR1C1 (aldo-keto reductase family 1 member C1)
- AKR1C2 (aldo-keto reductase family 1 member C2)
- ALCAM (activated leukocyte cell adhesion molecule)
- ALDH1A3 (aldehyde dehydrogenase 1 family member A3)
- ANXA3 (annexin A3)
- ASNS (asparagine synthetase (glutamine-hydrolyzing))
- BASP1 (brain abundant membrane attached signal protein 1)
- C6orf62 (chromosome 6 open reading frame 62)
- CCNG2 (cyclin G2)
- CD59 (CD59 molecule (CD59 blood group))
- CDC42 (cell division cycle 42)
- CEMIP (cell migration inducing hyaluronidase 1)
- DDIT4 (DNA damage inducible transcript 4)
- DEPP1 (DEPP autophagy regulator 1)
- DUSP1 (dual specificity phosphatase 1)
- DUSP5 (dual specificity phosphatase 5)
- EMP1 (epithelial membrane protein 1)
- ENPP2 (ectonucleotide pyrophosphatase/phosphodiesterase 2)
- EPS8 (EGFR pathway substrate 8, signaling adaptor)
- F3 (coagulation factor III, tissue factor)
- GPRC5A (G protein-coupled receptor class C group 5 member A)
- GSN (gelsolin)
- HMOX1 (heme oxygenase 1)
- HOPX (HOP homeobox)
- IFI27 (interferon alpha inducible protein 27)
- IFITM1 (interferon induced transmembrane protein 1)
- IFITM2 (interferon induced transmembrane protein 2)
- IGFBP3 (insulin like growth factor binding protein 3)
- IGFBP7 (insulin like growth factor binding protein 7)
- IL1A (interleukin 1 alpha)
- IL1B (interleukin 1 beta)
- ITGB4 (integrin subunit beta 4)
- KRT19 (keratin 19)
- LEPR (leptin receptor)
- LY96 (lymphocyte antigen 96)
- MAGED2 (MAGE family member D2)
- MMP1 (matrix metallopeptidase 1)
- NET1 (neuroepithelial cell transforming 1)
- NIBAN1 (niban apoptosis regulator 1)
- NPC1 (NPC intracellular cholesterol transporter 1)
- NRIP1 (nuclear receptor interacting protein 1)
- PDGFA (platelet derived growth factor subunit A)
- PLAAT3 (phospholipase A and acyltransferase 3)
- PLPP3 (phospholipid phosphatase 3)
- PTGS2 (prostaglandin-endoperoxide synthase 2)
- RBP1 (retinol binding protein 1)
- RPL37A (ribosomal protein L37a)
- SELENOP (selenoprotein P)
- SERINC3 (serine incorporator 3)
- SLC38A1 (solute carrier family 38 member 1)
- SMAD3 (SMAD family member 3)
- SRGN (serglycin)
- TFPI (tissue factor pathway inhibitor)
- THBD (thrombomodulin)
- TM4SF1 (transmembrane 4 L six family member 1)
- TPBG (trophoblast glycoprotein)
- UGCG (UDP-glucose ceramide glucosyltransferase)
- VGLL4 (vestigial like family member 4)
- YPEL5 (yippee like 5)

Decreased expression (15):
- ADCY1 (adenylate cyclase 1)
- AZGP1 (alpha-2-glycoprotein 1, zinc-binding)
- CDC25A (cell division cycle 25A)
- CKB (creatine kinase B)
- EIF5A (eukaryotic translation initiation factor 5A)
- LYZ (lysozyme)
- MTCL1 (microtubule crosslinking factor 1)
- PA2G4 (proliferation-associated 2G4)
- POLE3 (DNA polymerase epsilon 3, accessory subunit)
- PRPF4 (pre-mRNA splicing tri-snRNP complex factor PRPF4)
- RRS1 (regulator of ribosome synthesis 1)
- S100A4 (S100 calcium binding protein A4)
- SFRP1 (secreted frizzled related protein 1)
- TGFBR3 (transforming growth factor beta receptor 3)
- XIST (X inactive specific transcript)
